# HBS1L

Organism: Homo sapiens
Source: CM4AI KOLF21J CRISPRi Gene Perturbation Atlas, Harmonizome

Up-regulated genes (313):
C18orf63, WDR81, SCD5, ALKBH6, IL11RA, CA4, USP6NL, CDK3, CYP3A7, MEOX2, CNTF, C8orf48, ELAVL4, CDH17, PITPNM3, PLA2G10, ZGLP1, GNB4, GNAL, WLS, COL20A1, SYCP3, EPHA10, LDHD, MYT1,
CLEC19A, DSCAML1, PLCL1, NIPSNAP3B, MYCBPAP, PTGER2, TLE6, TIE1, FAM167A, ASGR2, SH2D7, PHETA2, ZBTB43, TMEM196, PPM1M, FOXO3B, PLEKHD1, TMEM238L, DENND1B, TSKS, LGR5, HAS1, SLAMF1, PTGIS, TRARG1,
MMS19, ATP6V1C1, CPO, H4C13, SOX13, CEBPA, CXCL14, CEACAM16, SCGN, CFAP58, PGA5, LETM2, BDKRB2, H2BC10, FER1L6, RBM10, RAB36, CIMAP1D, CCDC194, EPHA5, IQGAP1, ZNF568, CXCR2, RASA4B, TP53TG5,
CASQ1, CLEC18B, SLC23A3, OR6B1, PLAAT4, SLC39A5, PIWIL2, CHST5, NOTUM, CD200R1, SFRP5, SERPINA5, ADRA1B, IRX5, GMNC, LENG9, ALDH1A2, LRRC38, P2RX3, THOC2, RAB7B, PTGDR2, TMT1A, SRRM5, C1QL2,
CD52, DUSP5, BNC1, CACNA1F, PRR19, NPB, PODN, KCNK7, C9orf153, CACNG3, KCNAB3, IL11, GAS2, GNGT2, TBXA2R, GPR85, FZD7, NECAB2, ARMCX6, CDHR5, PLA2G4B, CBR3, SECTM1, SERTAD1, CNDP1,
PKLR, JARID2, ZMYND10, VPS13B, SIX2, NEIL1, HSPA4, HYKK, SERPINB7, SAYSD1, RNASE4, HSPA14, MEP1B, NLRP2, RABGGTA, FHIP2B, DAPK3, GABRA4, ZNF573, MLLT10, VENTX, H1-6, NNAT, TIFA, MEIS1,
RIMBP2, PELP1, SPINK1, PGM1, SLC38A8, RNF222, TMPRSS5, NR2F1, STAT5B, NTMT2, SPI1, RAB27A, ALX3, H2BC17, CCDC92, PTGER1, DUSP4, LIN7B, TCF3, ZNF611, VCL, BNIP1, HTRA4, ATP12A, HSD17B1,
NR1I3, HLA-E, HSD17B2, ITGA11, GZMM, GPRASP3, DNAI7, IDO2, LOC122539214, C2CD4C, IQCN, LRRIQ4, PI4KA, SLC39A4, C2orf92, CDC42EP5, CPM, NLRP10, RESF1, SPECC1, ZNF597, MATN1, GLB1L3, ANXA9, ZSWIM7,
AGBL4, RNF227, WNT3A, GDPD2, SHC2, EQTN, BCAS1, SLC39A1, S100A14, FOXP3, OVCH2, BTN3A1, NPIPB2, HIVEP3, RASGRF1, HDAC4, MSR1, LRRC55, CBLB, BMP2, TIGD6, CCR10, C7orf57, POLE3, ARRDC4,
H1-1, PCDHB3, C1QTNF4, ZNF503, NRF1, TRPC7, TRIM77, NHLH1, MOG, TANGO2, TAS2R60, CLNK, ACTR3C, PLA2G2C, LCT, RPL3L, GPR137, TF, TRAF1, ASIC4, EYA2, TRAM1L1, OOSP3, KYNU, GADD45A,
GRIN3B, ADGRD1, GALNT1, RRBP1, KCND3, HEXD, LMOD3, MAPT, IL15RA, MYZAP, CDKN1A, SLC35D3, LYG2, CRIP2, OVOL1, ANKRD63, FMO3, PAPPA2, CD160, GAS7, RCSD1, TMEM185A, RNF112, CXCL2, CCDC78,
TCF20, CDK17, DDX42, GNG14, SDAD1, TAPBPL, IL17C, TMEM204, RBM47, CD93, SIAH3, RALGPS2, ETNK2, TENT5D, ANKRD42, CCNYL1, ABCB4, CFAP74, COL6A6, CXorf65, EEF1AKMT3, SMPX, UGT1A8, WDR5B, C3orf80,
MSANTD1, PNPLA1, ACOT1, MRPL27, NOTCH2NLR, SLC22A7, NTSR1, ZNF492, ABCA9, CFAP418, GABRB1, IL16, ALDH8A1
